Organism: Mus musculus
Source: Enrichr library RNAseq Automatic GEO Signatures Mouse
Set type: genes differentially expressed between conditions of a GEO RNA-seq study

Up-regulated or higher (250):
Upk1b, Rbpms, Ckap4, Trim9, Trgc2, Sestd1, Cdkn2b, Setbp1, Sytl2, Gstk1, Gbp8, Arhgap29, Sgk3, Ms4a6c, Zcchc24, Slc17a8, Efr3a, Commd3, Plk2, Ripor2, Hoatz, Pbx3, Slfn1, Abcg2, Layn,
Parp12, Cntfr, Id2, Baz2b, Maml3, Mgat4a, BC094916, Hectd2, Fnbp1l, Id1, Aqp9, Lyn, Inpp4b, Plekha1, Psd3, Cxadr, S100a4, Dst, Txk, Gbp9, Timp3, Eml5, Pigz, Arfgef3, Dzip1,
Tcf12, St8sia6, Zbtb41, P2ry14, Acvr1c, Celf5, Epas1, Atp8a1, 4921528I07Rik, Tcf24, Gda, Sorl1, Znrf3, Pik3r3, Prkci, Gem, H2-Oa, Gfi1, Ppp3ca, Atosa, Mdfic, Gvin-ps6, Mturn, Lrp12, Gm14226,
Enpp5, Dglucy, Sirpa, Srgn, Dip2c, Nedd4l, 2510009E07Rik, Dse, Filip1l, Tmem37, Gad2, Ramp1, Il6st, Tdrp, Plcb2, Plekha8, Smo, Gm42674, Tmem176a, Serpini1, Rexo5, Trgv2, Lrrc75b, Ube2e3, Camk4,
Rec8, Fut8, Ago4, Magi3, Glp1r, Smad3, Rai14, Rusc1, Tef, B3galnt1, Trps1, Tanc1, Sesn1, Pak1, Zfp608, Ammecr1, Heca, Tnfsf4, Braf, Pde2a, Errfi1, Rhoc, Mef2a, Gbp4, Arhgef5,
Plcl2, Gsn, Cd9, Irx2, Bmi1, Calca, Cd200r4, Art2b, Igf2bp2, Rnf130, Zfp516, Map7, Scmh1, Cx3cr1, Ms4a6b, Pcyt1a, Tdrd7, Asap1, Dab2, Il17rd, Ankrd28, Resf1, Zfand6, Cdkn2a, Scn4b,
Ltbp2, Mgat5, Rasgrp1, Prrx1, Myof, Smim14, Cetn4, Cobll1, Nrip1, Hdgfl3, Prkce, Notch2, Cemip2, Phactr2, Serpinb9, Nrep, Abcg3, Perp, Slc25a23, Btg1, Caprin2, Pip4k2a, Stat4, Wls, Nynrin,
Eya2, Cyp3a13, Pard3, Eps8, Bcl2l11, Ctnna1, Eeig2, Podxl, Srgap3, Trim71, Tnfsf8, Bmpr1a, Tgfb3, Nckap5, Epsti1, Specc1, Plxdc2, Ifitm1, Lpp, Luzp1, Elovl6, Ms4a4b, Cpeb1, Ctsf, Runx2,
Ern1, Hpcal1, Sh3bgrl2, Nin, Tmem14a, Id3, Gcnt2, D030025P21Rik, Myo9a, Armcx3, Cgnl1, Igf2bp3, Cacnb4, Acvr2a, Coro6, Creb5, Gng12, Shisa2, Slmap, Tnfsf11, Mmp9, Enpep, Ptk2b, Amotl1, Dhrs3,
Foxq1, Prkar1b, Myh10, Plag1, Cd63, Dennd5a, Snap23, Fas, Tafa3, Dusp6, Tspan9, Bambi, Mab21l1, Gm42927, Pdk2, Fam124a, Metrnl, S100a6, Syp, Pxylp1, Sparc, Sorcs2, Tmem176b, Cdc42bpa, Mycn

Down-regulated or lower (250):
Gfm1, Adi1, Slc4a8, Eif2b5, Dtd1, Sting1, Heatr3, Dusp4, Mboat7, Slc25a1, Got1, Bpnt1, Phgdh, Plxdc1, Ecd, Exosc8, Prep, Def8, Lyl1, Abcb8, Kcnn4, Avpr1a, C2cd2l, Actb, Pebp1,
Ints5, Tmem191, Zc3hc1, Ddx41, Stip1, Ddx19a, Eprs1, Ywhag, Lrrc47, Farsb, Fhl3, Tuba1a, Ankrd52, Rab35, Ttbk1, Mrps7, Kbtbd2, Slc3a2, Ybx1, Grk2, Jade2, E2f4, Pgp, Top1mt, Tlcd1,
Slamf6, Slc25a4, Uba1, Gpx1, Gm26920, Mif4gd, Pabpc4, Cblc, Hspa9, Il16, Exog, Pcgf6, L3mbtl2, Irf4, Slc75a1, Cox15, Lrp8, Ifi30, Utp4, Adap1, Pop5, Prmt2ip, Fastkd3, Slc7a6, Scpep1,
Npm3, Nol9, Metap1, Nup210, Fcgr2b, Eif3c, Fam234a, Stat5b, Apex1, Impdh2, Cdc42bpb, Zbtb45, Lsm12, Lrig1, Ptprs, Gde1, Yars1, Ccn4, Maged1, Fam78a, Foxh1, Hspe1, Wdr75, Tmem97, Ift22,
Sfxn1, Atp9a, Ptges3l, Erlin1, Mrps18b, Usp39, Prdx2, Crmp1, Mcm3ap, Pkd1l3, Retsat, Tkt, Pgd, Nckipsd, Ddx39a, Hsp90ab1, Twnk, Parp1, Stx11, Noc4l, Tep1, Mtbp, Bdh1, Rpia, Medag,
Ppef1, Prg4, Mars1, Zfp280b, Foxk1, Rnps1, Ppp2r1b, Igsf23, Tgfb1, Scarb1, Pygb, Prdm2, Tnfaip1, Rad9a, Trp53i13, Marcksl1, Phyh, Polr1g, Psen1, Zfp568, Cyb5r1, P4htm, Hmces, Rragd, Zbtb32,
Cdc25a, Gpr180, Dpcd, Aars1, Pfn1, G6pdx, Axl, Cabin1, B4galt7, Zfp296, Gng10, Grk6, Ctsz, Rassf4, Mrps5, Qng1, Men1, Bcl2a1b, Fam217b, Prr13, Pkn3, Slc25a13, Dera, Iars2, Pip4k2b,
Tmem192, Tmem33, Slc7a1, Sell, Sdad1, Sntb1, Mfn2, Actg2, Mgat1, Zfp987, Utp20, E2f2, Smim10l2a, Bccip, Capg, Flna, Rbm17, Txlna, Myo1c, Slc7a5, Ttll12, Sigmar1, Ky, Cry1, Cog8,
Rnf216, Myb, Abcf2, Cd101, Eno3, Lrrc49, Psat1, Ubr7, Ccne1, Tfrc, Mrps6, Nos1, Slc25a19, Got2, Ezh2, Nsmce1, Sephs2, Cnn2, Pdia4, Cuta, Nit2, Gtf2e1, Fut7, Jmjd8, Trpv2,
Rbm19, Cfap298, Epn2, Dclre1a, Xpot, Syt11, Ikzf4, Pvr, Dhcr7, Rorc, Mrpl3, Tspan31, Ccdc33, Foxred2, Dsel, Ppm1f, Nxt1, Nubp2, Ccnj, Syngr2, Acacb, Nelfe, Mical1, Trib3, Ncf1

Set: Ezh2 Reprograms Intratumoral Enhance GSE114298 1
Study: GSE114298
